# CPC008 HT29 6H-ncgc00242296-02-10.0

Organism: Homo sapiens
Source: Enrichr library LINCS L1000 Chem Pert
Set type: genes differentially expressed after treatment with a drug or compound
Resource: https://clue.io/

Up-regulated or higher (40):
- NPY (neuropeptide Y)
- GNA11 (G protein subunit alpha 11)
- DYRK1B (dual specificity tyrosine phosphorylation regulated kinase 1B)
- ACAA2 (acetyl-CoA acyltransferase 2)
- C1QB (complement C1q B chain)
- SKIC2 (SKI2 subunit of superkiller complex)
- BATF (basic leucine zipper ATF-like transcription factor)
- DNAH6 (dynein axonemal heavy chain 6)
- CRBN (cereblon)
- GPR176 (G protein-coupled receptor 176)
- BIK (BCL2 interacting killer)
- IL6ST (interleukin 6 cytokine family signal transducer)
- CNTN1 (contactin 1)
- ATP8B2 (ATPase phospholipid transporting 8B2)
- HLF (HLF transcription factor, PAR bZIP family member)
- NFIB (nuclear factor I B)
- C2orf68 (chromosome 2 open reading frame 68)
- ITCH (itchy E3 ubiquitin protein ligase)
- RASA3 (RAS p21 protein activator 3)
- ELAVL1 (ELAV like RNA binding protein 1)
- NUSAP1 (nucleolar and spindle associated protein 1)
- SPAG7 (sperm associated antigen 7)
- ITGA2 (integrin subunit alpha 2)
- ABHD4 (abhydrolase domain containing 4, N-acyl phospholipase B)
- AGO2 (argonaute RISC catalytic component 2)
- TCF12 (transcription factor 12)
- CCDC144A (coiled-coil domain containing 144A)
- NPHS1 (NPHS1 adhesion molecule, nephrin)
- HLTF (helicase like transcription factor)
- CCNC (cyclin C)
- INF2 (inverted formin 2)
- ALDH18A1 (aldehyde dehydrogenase 18 family member A1)
- ITGA2B (integrin subunit alpha 2b)
- EPS8L1 (EPS8 signaling adaptor L1)
- PLS1 (plastin 1)
- STUM (stum, mechanosensory transduction mediator homolog)
- ATP6V0A1 (ATPase H+ transporting V0 subunit a1)
- C1QA (complement C1q A chain)
- ANKRD2 (ankyrin repeat domain 2)
- RFNG (RFNG O-fucosylpeptide 3-beta-N-acetylglucosaminyltransferase)

Down-regulated or lower (55):
- ABCC6 (ATP binding cassette subfamily C member 6)
- ADNP (activity dependent neuroprotector homeobox)
- AKAP13 (A-kinase anchoring protein 13)
- AKR1C1 (aldo-keto reductase family 1 member C1)
- AMDHD2 (amidohydrolase domain containing 2)
- ANAPC5 (anaphase promoting complex subunit 5)
- APPBP2 (amyloid beta precursor protein binding protein 2)
- ASMTL (acetylserotonin O-methyltransferase like)
- BMP15 (bone morphogenetic protein 15)
- BNIP3L (BCL2 interacting protein 3 like)
- CALM1 (calmodulin 1)
- CAMSAP2 (calmodulin regulated spectrin associated protein family member 2)
- CAPZB (capping actin protein of muscle Z-line subunit beta)
- CDH6 (cadherin 6)
- CEP97 (centrosomal protein 97)
- CHRNG (cholinergic receptor nicotinic gamma subunit)
- COG7 (component of oligomeric golgi complex 7)
- CTBP2 (C-terminal binding protein 2)
- DBH (dopamine beta-hydroxylase)
- DEFB1 (defensin beta 1)
- DNAI1 (dynein axonemal intermediate chain 1)
- DR1 (down-regulator of transcription 1)
- EFCAB11 (EF-hand calcium binding domain 11)
- EHD3 (EH domain containing 3)
- EIF1AX (eukaryotic translation initiation factor 1A X-linked)
- ELAVL1 (ELAV like RNA binding protein 1)
- EPAS1 (endothelial PAS domain protein 1)
- EPB41L1 (erythrocyte membrane protein band 4.1 like 1)
- EPS8 (EGFR pathway substrate 8, signaling adaptor)
- FKBP2 (FKBP prolyl isomerase 2)
- FST (follistatin)
- GDPD5 (glycerophosphodiester phosphodiesterase domain containing 5)
- GRSF1 (G-rich RNA sequence binding factor 1)
- GYPA (glycophorin A (MNS blood group))
- HTR3A (5-hydroxytryptamine receptor 3A)
- IDS (iduronate 2-sulfatase)
- IL27RA (interleukin 27 receptor subunit alpha)
- INPP5D (inositol polyphosphate-5-phosphatase D)
- ITIH4 (inter-alpha-trypsin inhibitor heavy chain 4)
- KIF22 (kinesin family member 22)
- NPRL2 (NPR2 like, GATOR1 complex subunit)
- NRAS (NRAS proto-oncogene, GTPase)
- PPIE (peptidylprolyl isomerase E)
- PRG4 (proteoglycan 4)
- PRR15L (proline rich 15 like)
- RHOV (ras homolog family member V)
- SEC63 (SEC63 protein translocation regulator)
- SLITRK2 (SLIT and NTRK like family member 2)
- SSTR3 (somatostatin receptor 3)
- TCERG1 (transcription elongation regulator 1)
- TDRD3 (tudor domain containing 3)
- TRIB1 (tribbles pseudokinase 1)
- UBR5 (ubiquitin protein ligase E3 component n-recognin 5)
- ZNF10 (zinc finger protein 10)
- ZSCAN12 (zinc finger and SCAN domain containing 12)
